Organism: Mus musculus
Source: Enrichr library SysMyo Muscle Gene Sets
Set type: genes differentially expressed in disease samples or models against controls
Resource: http://sys-myo.rhcloud.com/

Up-regulated or higher (170):
Gnai1 Sh3bp4 Cbx5 Map3k7 Prkg1 Stxbp6 Bend4 1700025G04Rik Lad1 Jpt1 Selenof Dmxl2 Ciao2b Pth1r Rtl3 Psmb10 Myl9 Dapp1 Id2 H1f2 Scn4b Angptl3 Txndc12 Mvp Pbxip1
Col14a1 Ahrr Ctnnal1 Ptgfr Gm16316 Selenow Arhgef17 Aldh1b1 Clca4a Angpt1 Shmt1 Wls Kif26b Bhlhb9 Lpar3 Phactr2 Ctsk Rab31 Lclat1 Prickle2 Pgrmc2 Gm11716 Cnn3 Pde1c Tm6sf1
App Maged2 Klhl41 Cobl Slc16a7 H2bc4 Vim Rcan1 Frzb Pdlim4 Ndrg4 Zfp385b Mlana Tmem35a Ntn4 Cp Plcd3 Thbs4 Zfp275 Rpp25 Ndnf Slc24a2 Tceal8 Pals2 Tnnt1
Ifit1bl1 Sdc4 L3hypdh Acsl4 Pdzrn3 Cnksr3 Snap91 Cerk Rps4l Ift43 Sfrp2 Ifit2 Hmgn3 Ubash3b Shb Bex1 Ddx39a Slc7a1 Gnptab Itm2c Slc38a1 Atp6v1d Prlr Slc35f1 Enpep
Rgs7 Tmem108 Serf2 Ezr Igf2r Septin6 Hs2st1 Tchhl1 Rpl23 Ppm1e Endou H3c15 Slc30a7 Sema3c Pola2 Sv2b Kdelr3 Abracl Pwwp3b Tmc7 Fam81a Stxbp1 Bcl2 Gm16793 Ehd4
Parp12 Haus8 Fgf18 Napepld Ckap4 Tmem116 Pacsin2 Acta2 Cdk17 LHFP Cpe Pygl Elovl5 H2bc6 Cers6 Gsg1l Prkcq Gdf15 Rfwd3 Rab17 Tceal9 Rhod Gprasp1 H4c9 H2bc21
Pola1 Slc1a4 Polr3g Pxylp1 Upp1 Psma8 Tjp2 Tanc2 Twf2 Pabir2 Lancl3 Tmprss4 Csrp2 Rtn4rl1 Enah Baiap2l1 Rgs7bp Atrnl1 Sem1 Slc4a4

Gene set: MGS707 Murine age10wk heart Sirt1 overexpression v WT GSE33101
Study: GSE33101
